Organism: Rattus norvegicus
Source: Enrichr library DrugMatrix
Set type: genes differentially expressed in rat or human cells and tissues after a compound
Resource: https://ntp.niehs.nih.gov/drugmatrix/

Up-regulated or higher (324):
Ptcd3, G0s2, Ndufa5, Dusp2, Tst, Rida, Cela1, Slc22a19, C5h1orf210, Tomm20, Skic8, Npm1, Adra1b, Mif, Bbs2, Bsg, Akr1a1, LOC685548, Gnmt, Tarbp2, Tnf, Vps51, Hnmt, Med1, Eci3,
Macrod1, Uso1, Akr7a3, Atp5mc2, Acta2, Nit2, Canx, Gstp1, Gclm, Mfn2, Ppp2ca, Psma1, Pyroxd2, Wdr11, Nherf1, RGD1564906, Asxl1, Ghdc, Ca2, Rpl39, Sdc2, Pck1, P4hb, Zfp36l1, Rps10,
Mdh2, Lamtor2, Azgp1, Glyatl2, Nfe2l2, Pigr, Mrps14, Gdi2, Rgs2, Ppp4r3a, Tpsb2, Mrpl32, Fxyd2, Bcap31, Junb, Mag, Hspa5, Usp40, Acsl1, Atp6v1c2, Gnpnat1, Abat, Sult1a1, Dusp11, Arid2,
Acads, Arg2, Fah, Luc7l2, Mrps23, Fahd2a, Gprc5c, Akr1b1, C1qbp, Decr1, Rrp7a, Kti12, Eps8l2, Esd, Pabir1, Hikeshi, Ugdh, Asic3, Exosc5, Acaa2, Rdh5, Adora3, Swi5, Akt2, Inhbe,
Acaa1b, Psmb4, Uqcrc2, Pgrmc1, Cox7b, Lyplal1, Slc25a3, Adhfe1, Vegfa, Cebpd, Acox1, Marchf6, Perp, Srsf5, Scrn2, Rmdn3, Pld2, Hmga2, Nlgn2, Vps29, Mecp2, Rps17, Higd2a, Pdia4, Slc22a12,
Zfp36, Adtrp, Kcna2, Ldhb, Kmo, Cryab, Mrpl16, Crym, Tff3, Dao, Ppp1ca, Dhtkd1, UGT1A6, Slc6a18, Gk, Gclc, Cth, Depp1, Pdcd6, Gstm1, Gsta3, Cops4, Gdf15, Atp5po, Folr1, Ciao2a,
Cox5a, Gchfr, Bex3, Atp5f1c, Phb2, Ndel1, Rps11, Aldh6a1, Glod5, Ankrd37, Herpud1, Sod2, Psmd11, Spry1, Acsm2, Spcs3, Pcsk7, Smagp, Pts, Cstb, Sik1, Ethe1, Cops6, Il33, Serp1,
Hsd17b10, Rangrf, Atp5mc1, Banf1, Ubqln1, Bdh2, Slc27a2, Septin2, Cyp4f6, Btg2, Gstt1, Dapk1, Nudt4, Gem, Hacl1, Upb1, Sat2, Nr1h4, Nipsnap1, Gsta2, Cubn, Amacr, Gamt, Inmt, Erlin1,
Gstt3, Tpt1, Slc25a25, Pah, Ftcd, Slc22a18, Rnasek, Hprt1, Fgf9, Ctsf, Cd63, Prpsap2, Fbxw5, Srsf11, Prss8, Slc15a1, Cyb5a, Aadat, Abcb6, Ier2, Akr1b15, Nptxr, Ndufs7, Tmbim6, Chordc1,
Chst10, Pecr, Scn4a, Cdo1, Pxmp2, Id3, Cyp2e1, Sft2d1, Rab3ip, Khk, Slc13a2, Mrps9, Tmem252, Rack1, LOC103690178, Dusp5, Adi1, Pklr, Fh, Uqcrh, Capn15, Slc7a9, Ephx1, Kgd4, Adh1c,
Snn, Atp5mf, Hrg, Tnfsf12, Ahcy, Defb1, Scd2, Baat, Timm13, Atp5f1d, Jun, Egr1, Cycs, Vkorc1, Cct2, Idh3g, Pbld1, Isoc2b, Ccn2, Cmbl, Lamp2, Pebp1, Snx2, Abcc4, Ap2m1,
Grm7, Sult1c2a, Grpel1, Pdzk1ip1, Tmem205, Atf3, Slc25a4, Mmp14, F3, Selenbp1, Pef1, Foxa3, Wbp2, Haao, Mmp2, Ehhadh, Per1, Faap24, Tmlhe, Rnf5, Rap1gap, Klk1b3, Wwc2, Serpini2, Gadd45a,
Mrps5, Ifrd1, Hspa8, Trir, Fos, Popdc2, Map2k5, Prodh1, Prdx1, Smad5, Grhpr, Abtb2, Tmed2, Timm23, Fbp1, Ces1c, Nqo1, Slc22a1, Apoe, Sdhd, Klf15, Me1, Ubqln4

Down-regulated or lower (276):
Ndufb7, Pllp, Tyrobp, Atp2b1, Clpx, Ddx6, Pttg1ip, Rpl6, Slc38a2, Txnip, Rps6, Atp6v1a, Rps8, Ddx27, Grn, Immt, Tln1, Tns1, Dusp7, Ehd1, Mrps33, Gbe1, Galnt11, Rbbp6, Lrpap1,
Pnp, Arl2bp, Stmn1, Sumo3, Stx7, Eif4g2, Atp5mc3, Ibsp, Myh9, Tspan3, Ankrd13c, Coa5, Ndufb5, Cox7a2l, Uba2, Ppp2cb, Dnpep, Slc19a1, Tnni3, Slc25a30, Ptpn11, Rnpep, Rin2, Casr, Pkig,
C13h1orf115, Bkgd, Ddit4l, Fbln5, Vim, Nme2, Ube2z, Btf3, Col4a1, Pgcka1, Psat1, Rpl23, Smpd1, Dynll1, Micos10, Msrb1, Gpx3, Cavin3, Calml4, Ptpa, Cd74, Cp, Gpm6a, Pgk1, Ggh,
Umod, Glul, Ldha, Kiaa1191, Epcam, Crtap, Cdv3l1, Selenop, Hexa, Hnrnpm, Ndufb10, Alas2, Rpl12, Atp5f1a, Abhd17c, Mtarc2, Acadm, Mrpl28, Wdr13, Rab17, Pacc1, Eln, Col6a3, Sparc, Tmem256,
Gc, Ybx3, Tmem150a, Sptbn1, Anp32e, Psme4, Akap17a, Hnrnpk, Tnc, Tubb5, Gatm, Mrfap1, Entpd4, Hao2, Src, Fhl2, RT1-Da, HIST1H4B, Atp6ap2, Stt3b, Cbx6, Nat8f3, Agxt2, Pmpca, Cisd1,
Bri3, Klf9, Tgm2, Rufy1, Rnf10, Slc25a10, Tmem167b, Plbd2, Dcn, Pnrc1, Copa, Maf, Sdhb, Slc22a2, C1qc, RGD1561181, Plcg1, Cnpy3, Eef1b2, Laptm4b, Igsf11, Enpep, Rpsa, S100a16, Marcks,
Ip6k1, Txn1, Tmem147, Sar1b, Spp2, Clp1, Gucy1b2, Pcolce, Stat3, Sert1, Cotl1, Msl2, Tram1, Ccni, Acadl, Psma5, Lgals3bp, Pitpnb, Use1, Snx3, Rab29, Echdc1, Degs1, Tsc22d1, Cxcl12,
S100a4, Espn, Slc16a1, Pdk2, Cdc50a, Tubb4b, Slc4a4, Fbxo9, Mgst1, Manbal, Egln1, Npc2, Slc17a5, Rhoa, Lad1, Ak4, Slc7a7, Prc1, Nap1l4, Tceal9, Lrp2, Prph, Rtl8a, Dgkg, Pgam1,
Cryz, Dhrs1, LOC302085, Apoo, Flna, Pfdn1, Acss2, Acy1, Nit1, Lypla2, Rps3a, Araf, Emc10, Tpm2, Tmed7, Igfbp5, Atp6v0b, Plau, Wdfy1, Mrps7, Snw1, Atp1b1, Palm2akap2, LOC100910973, Vdac2,
Iah1, H1f0, Slc29a3, Cdc42, Rps19, Tmem183a, G6pc1, Nrep, Calb1, Timm10b, Lage3, Pgap6, Htra1, Zfand6, Trak1, Lamp1, Larp4b, Dpp7, Efr3a, Son, Mgp, Ndrg1, Cox18, Gnb1, Cxxc5,
Mesd, Sesn1, Puf60, Irf2bpl, St3gal6, Krt7, Trim35, Xpo7, Dio1, Pcca, Ndufb11, Dcxr, Apcs, Hsbp1, Atrnl1, Rhoc, Ldhd, Cltrn, Tpcn1, Amfr, Dpp4, Furin, Prkar2a, Cul3, Retsat,
Ube2g2

Gene set: Gliclazide-1500 mg/kg in CMC-Rat-Kidney-3d
